# BC-65-QR83_1uM

Organism: Homo sapiens
Source: Harmonizome dataset NIBR DRUG-seq U2OS MoA Box Gene Expression Profiles
Set type: drug perturbation
Association: gene-drug perturbation associations by differential expression of gene following drug perturbation
Measurement: gene expression by RNA-seq

Dose=1uM, Pregnanolone, GABA(A) Receptor Modulators targeting GABRA1, GABRB2 (Novartis, 31402)

Increased expression (1):
MYL6

Decreased expression (1):
SLC25A3

Link: https://pubchem.ncbi.nlm.nih.gov/compound/31402
